Organism: Mus musculus
Source: Enrichr library RNAseq Automatic GEO Signatures Mouse
Set type: genes differentially expressed between conditions of a GEO RNA-seq study

Up-regulated or higher (250):
Atp6-ps, Gm13461, Tshb, Map3k5, Top2a, Ptpn23, Cln5, Gtf3c3, Rmnd1, Hibch, Cul1, Rnf169, Galnt4, Naalad2, Ubqln1, Trav12-2, Gpr68, Dnaja1, Mrgpre, Ankrd6, Nup107, Trav10, Zfp708, GM42742, Adam30,
Stard9, Greb1l, Adpgk, Cpt1a, Trim17, Il20rb, Mllt3, Zfp729a, Gm10359, Naa50, Tbrg4, Nup58, Rhebl1, Pms2, Gm14325, Atp8a2, Dynlt1-ps1, Kctd21, AU019823, Hsph1, Gm14410, Ifit2, Fbxo32, Ffar2, Sdhaf3,
Mef2c, Pcgf6, Exog, Zfp60, Mettl21c, Trbv13-1, Trbv29, Gm14295, Rbm33, Tpx2, Crk, Zfp566, Gm4366, Gm8108, Vmn2r84, Pold3, Arhgef6, Agrn, Nbas, Pigw, Rpgrip1l, Rflnb, Card9, Gm13835, Zmym4,
Scd1, Eprs1, Fyco1, Akap17b, Unc79, Zscan12, H3f3c, Gjb2, Trav8n-2, Rbm12, Cd55, Tmigd1, Trav9-2, Fbxo11, Tnfrsf22, Fndc9, Trav14-2, Ryr3, Tut7, As3mt, Ermp1, Zfp37, Icos, Pdp1, Zfp623,
Ccser2, Usp24, Ccdc157, Gm4735, Il1r1, Ccdc117, Arhgap35, Slc36a3, 2510009E07Rik, Trav3-1, Agpat2, Trdc, Kctd7, Aspm, Dnajb1, Tfrc, Ubxn4, Gm3696, Gpbp1, Ncoa6, Zcchc2, Ccdc39, Ltb4r1, Trav14n-2, Gm10039,
Mocs2, Zfp759, Hsp90aa1, Zfp429, Golph3l, Taf4b, Gm3055, Palb2, A430033K04Rik, Wdr7, Trav14d-2, Il1r2, Dbr1, Adam6b, Mms22l, Zfp551, Enpp4, Acoxl, Pigm, Zscan20, Mcoln3, Gm21032, Trmt44, Zfp142, Akap19,
Muc1, Dip2c, Fcgr1, Atg2b, Zfp658, Exoc8, Mmp14, Braf, D5Ertd579e, Hilpda, Apoo, Filip1l, Homer2, Rab5if, AA415398, Kif2c, H3c14, Trbv31, Yipf6, Trav17, Cd2ap, Fosl2, Dnajb9, Dock9, Trgc1,
Mbd5, Gfpt2, Dnai4, Fbxo17, Kcna2, Mgat4c, Krt18, 1500009L16Rik, Them4, Prkab2, Emc1, Pla2g4a, Plcxd2, Synpo, Sanbr, Ckap2l, Gnl3, Ubxn2a, Rnase6, Mki67, Nrxn1, Usp8, Gfm1, Trim56, Wdr5b,
Gpr15, Gpr146, Gm12671, Fbxo36, Rab24, AA413626, Sinhcaf, Erp27, Klf4, Usf3, Wwp1, Mtap, Erlin1, Mtus2, Satb1, H2-Ob, Gm15542, Mettl2, Slc25a37, Gm5796, Naip2, Trav12d-3, Stip1, Msantd4, Zmym2,
Mfap3, Fam184b, Chordc1, Atp7a, Sned1, Smad5, Gm16042, Gm8281, Ly6c1, Cysltr1, Ap4e1, Zscan22, B130006D01Rik, Helq, Zfp960, Dlgap5, Tmc3, Tnip3, Pycr1, Gm6741, Igfbp4, Arl4d, Rpf2, Rimkla, Msr1

Down-regulated or lower (250):
RP23-62O7.9, Fam3b, Gpank1, Chst15, Myo1h, Ctu2, Fhip2a, Aldh2, Wdr89, Tpgs1, Psd, Smim1, Gm21596, Spo11, Mcam, Rpl37, Sfxn3, Cdc7, Mrpl52, Pla2g4f, Rps20, Ca9, Efcab7, Elp4, Rps15a,
Chadl, Rundc1, Ppp1r13b, Slc35e4, Pgpep1, Myo3b, Pecr, Rpsa-ps11, Hdhd2, Rbm45, Prcp, Sh2d3c, Tubgcp2, Lsm5, Rps23, Selenom, Prex2, Cwf19l1, Ccdc136, Gm5586, Gm2026, Csnk2a1-ps3, Rps21, Fau, Unc13d,
Il11ra1, Dph7, Hba-a2, Hbb-bs, Jade3, Rnf26, Cox7c-ps1, Eno1b, Trav12n-3, Dhrs7b, Plscr4, Eola1, Zfand3, Stox1, Saxo6, Rpl12, Nat8f4, Rps27, Gm8618, Gzmk, Rps2-ps10, Ier5l, Nup133, Fmnl2, Nrn1,
Rps12-ps4, Cant1, Rhoc, Rpl22, Gm5148, Mboat1, Snrnp35, Dtwd2, Uqcc2, Ccdc91, Rps26, Rps25, Tomm6, Prpf19, Polr3a, Cfap119, Rasgrp4, Tmsb10, Ptprs, Rps28, Zpbp, Gm15779, Nbeal2, Gm2174, Dynll2,
Rpl36al, Rpl36a, Fbf1, Gm6341, Klhl11, Actb-ps1, Tzmp1, Lsm2, Tmem170, Pacs1, Lancl1, Rps10, Gm6710, Rpl37rt, Rpl36-ps12, Rps13-ps1, Gm8494, Samd14, Rab1b, Rps13-ps4, GM15440, Rpl5, Plek, Atrip, Fam72a, Adgrl1,
Pagr1a, Snx22, Il9r, Hnrnpa0, Cenpt, C1qtnf4, Bicdl1, Aldh1l1, Dnaja3, Fbxl9, Basp1, Hbb-bt, Zfas1, Crat, Gm5619, Hhex, Plekhm2, Atp5me, Slc39a2, Khdc1a, Rps7, Prim1, Cap1, Shld2, Noc2l,
Rpl27-ps3, Rpl39, Rplp1, Mrps27, Hpgd, Rpl37a, Hps4, Snrpd2, Arhgef39, Gm28042, Bola2, Rpl35a, Lrrn3, Xpnpep3, Cyp4f16, Fancl, Gnpda1, Foxp4, Map2, Armc5, H2-T13, Rps12l1, Rps24, Rpl31, Tmsb10b,
Eme2, Srebf1, Rabep2, S100a11, Rdh5, Gnaz, Snrpg, Chrnb2, Trbv20, Dxo, Leng9, Ccl5, Polr2l, H2aj, H2bc8, Lrrc17, Rpl10, Dalrd3, Adck2, GM13225, Inafm1, Llph, Rpl28, Rps27rt, Tlcd1,
Bag6, Rpl38, BC037034, Kdm6b, Gm9104, Dsn1, CR936839.1, Tctn1, Fhl3, Rplp2, Carmil1, Stx1a, Sec61g, Ociad2, BC049352, Slc8b1, Rpl36, B3gnt7, Arg1, Rpl18a-ps4, Rps27a-ps3, Rps12-ps3, Rps29, Rpl27a, Gm12918,
Gm20775, Tmem255a, Gm4750, Rps13, Ptpn18, Trbv23, Jund, Sbno2, Fbxl2, Loxl3, Sppl2b, Hba-a1, Hnrnpul1, Fkbp8, Kctd12, Rpl27, Pick1, Hdhd3, Ubxn11, Pex11a, Alkbh7, Wdr38, Atp5f1e, Cask

Gene set: Hpgd Prevents Dysfunction Set GSE123886 1
Study: GSE123886
